Organism: Homo sapiens
Source: Harmonizome dataset CMAP Signatures of Differentially Expressed Genes for Small Molecules
Set type: small molecule perturbation
Association: gene-small molecule associations by differential expression of gene following small molecule perturbation
Measurement: gene expression by microarray

Increased expression (100):
- ACTN2 (actinin alpha 2)
- ADAM22 (ADAM metallopeptidase domain 22)
- ADCK2 (aarF domain containing kinase 2)
- AHSP (alpha hemoglobin stabilizing protein)
- ALB (albumin)
- ALCAM (activated leukocyte cell adhesion molecule)
- ATN1 (atrophin 1)
- AVPR1B (arginine vasopressin receptor 1B)
- BAZ1B (bromodomain adjacent to zinc finger domain 1B)
- BMP1 (bone morphogenetic protein 1)
- BMP2K (BMP2 inducible kinase)
- BTBD8 (BTB domain containing 8)
- CACNA1I (calcium voltage-gated channel subunit alpha1 I)
- CCDC28B (coiled-coil domain containing 28B)
- CD209 (CD209 molecule)
- CD22 (CD22 molecule)
- CD5 (CD5 molecule)
- CEP112 (centrosomal protein 112)
- CFHR4 (complement factor H related 4)
- CLCN4 (Cl-/H+ antiporter 4)
- CLPS (colipase)
- COL5A2 (collagen type V alpha 2 chain)
- COL9A3 (collagen type IX alpha 3 chain)
- CYP1B1 (cytochrome P450 family 1 subfamily B member 1)
- DCTN2 (dynactin subunit 2)
- DLC1 (DLC1 Rho GTPase activating protein)
- DLGAP4 (DLG associated protein 4)
- DNPH1 (2'-deoxynucleoside 5'-phosphate N-hydrolase 1)
- DOK2 (docking protein 2)
- DSC2 (desmocollin 2)
- DUSP6 (dual specificity phosphatase 6)
- DYNC1LI2 (dynein cytoplasmic 1 light intermediate chain 2)
- EDA (ectodysplasin A)
- EFNB3 (ephrin B3)
- EGFR (epidermal growth factor receptor)
- ELAC2 (elaC ribonuclease Z 2)
- ERAP1 (endoplasmic reticulum aminopeptidase 1)
- ESR1 (estrogen receptor 1)
- ETV5 (ETS variant transcription factor 5)
- EXT1 (exostosin glycosyltransferase 1)
- FLOT1 (flotillin 1)
- FXYD5 (FXYD domain containing ion transport regulator 5)
- GABBR2 (gamma-aminobutyric acid type B receptor subunit 2)
- GABRR2 (gamma-aminobutyric acid type A receptor subunit rho2)
- GHRHR (growth hormone releasing hormone receptor)
- GLDC (glycine decarboxylase)
- GYPB (glycophorin B (MNS blood group))
- HAUS6 (HAUS augmin like complex subunit 6)
- HOXB5 (homeobox B5)
- HS6ST1 (heparan sulfate 6-O-sulfotransferase 1)
- HSPG2 (heparan sulfate proteoglycan 2)
- ICA1 (islet cell autoantigen 1)
- IDS (iduronate 2-sulfatase)
- IGHG1 (immunoglobulin heavy constant gamma 1 (G1m marker))
- IGHMBP2 (immunoglobulin mu DNA binding protein 2)
- IL2 (interleukin 2)
- ING2 (inhibitor of growth family member 2)
- KCNJ5 (potassium inwardly rectifying channel subfamily J member 5)
- KIR2DS1 (killer cell immunoglobulin like receptor, two Ig domains and short cytoplasmic tail 1)
- KSR1 (kinase suppressor of ras 1)
- MAFF (MAF bZIP transcription factor F)
- MAL (mal, T cell differentiation protein (MAL blood group))
- MATN3 (matrilin 3)
- MC2R (melanocortin 2 receptor)
- MTSS2 (MTSS I-BAR domain containing 2)
- NF1 (neurofibromin 1)
- NOL10 (nucleolar protein 10)
- NPR1 (natriuretic peptide receptor 1)
- NREP (neuronal regeneration related protein)
- NSD3 (nuclear receptor binding SET domain protein 3)
- NUDCD3 (NudC domain containing 3)
- OGA (O-GlcNAcase)
- ONECUT2 (one cut homeobox 2)
- OR52A1 (olfactory receptor family 52 subfamily A member 1)
- PCDHGA8 (protocadherin gamma subfamily A, 8)
- PIP4K2B (phosphatidylinositol-5-phosphate 4-kinase type 2 beta)
- PKNOX1 (PBX/knotted 1 homeobox 1)
- PLLP (plasmolipin)
- PPARD (peroxisome proliferator activated receptor delta)
- PPIA (peptidylprolyl isomerase A)
- PRKG2 (protein kinase cGMP-dependent 2)
- PRPS1L1 (phosphoribosyl pyrophosphate synthetase 1 like 1)
- RAB11FIP3 (RAB11 family interacting protein 3)
- RETREG1 (reticulophagy regulator 1)
- RIBC2 (RIB43A domain with coiled-coils 2)
- RND1 (Rho family GTPase 1)
- RSU1 (Ras suppressor protein 1)
- SELENOP (selenoprotein P)
- SFTPB (surfactant protein B)
- SH3BP2 (SH3 domain binding protein 2)
- SLC16A5 (solute carrier family 16 member 5)
- SLC7A8 (solute carrier family 7 member 8)
- SNHG14 (small nucleolar RNA host gene 14)
- SSX3 (SSX family member 3)
- STUM (stum, mechanosensory transduction mediator homolog)
- SUGP1 (SURP and G-patch domain containing 1)
- TFAP4 (transcription factor AP-4)
- UBOX5 (U-box domain containing 5)
- ZNF155 (zinc finger protein 155)
- ZNF3 (zinc finger protein 3)

Decreased expression (99):
- HS3ST2 (heparan sulfate-glucosamine 3-sulfotransferase 2)
- INPP5J (inositol polyphosphate-5-phosphatase J)
- PLEKHA6 (pleckstrin homology domain containing A6)
- CENPO (centromere protein O)
- ROM1 (retinal outer segment membrane protein 1)
- ELOA2 (elongin A2)
- H3C6 (H3 clustered histone 6)
- CFAP45 (cilia and flagella associated protein 45)
- H2AC15 (H2A clustered histone 15)
- NOTCH1 (notch receptor 1)
- MACO1 (macoilin 1)
- LMO2 (LIM domain only 2)
- FUZ (fuzzy planar cell polarity protein)
- NAG18
- DGAT1 (diacylglycerol O-acyltransferase 1)
- RUSC2 (RUN and SH3 domain containing 2)
- FMOD (fibromodulin)
- NNAT (neuronatin)
- MED15 (mediator complex subunit 15)
- PLEKHB1 (pleckstrin homology domain containing B1)
- OPRPN (opiorphin prepropeptide)
- STAB2 (stabilin 2)
- DAGLA (diacylglycerol lipase alpha)
- GMPR (guanosine monophosphate reductase)
- RHOBTB2 (Rho related BTB domain containing 2)
- MST1 (macrophage stimulating 1)
- PTPRM (protein tyrosine phosphatase receptor type M)
- IL11RA (interleukin 11 receptor subunit alpha)
- MAGEH1 (MAGE family member H1)
- KRT83 (keratin 83)
- SPTBN2 (spectrin beta, non-erythrocytic 2)
- KIF5A (kinesin family member 5A)
- CAPN5 (calpain 5)
- CIDEB (cell death inducing DFFA like effector b)
- CEL (carboxyl ester lipase)
- HSPA2 (heat shock protein family A (Hsp70) member 2)
- DRAP1 (DR1 associated protein 1)
- ZNF428 (zinc finger protein 428)
- MIR622 (microRNA 622)
- RAB30 (RAB30, member RAS oncogene family)
- KLRG1 (killer cell lectin like receptor G1)
- PKD1L1-AS1 (PKD1L1 antisense RNA 1)
- PORCN (porcupine O-acyltransferase)
- HDAC11 (histone deacetylase 11)
- CLSTN2 (calsyntenin 2)
- KCNMB3 (potassium calcium-activated channel subfamily M regulatory beta subunit 3)
- DHX35 (DEAH-box helicase 35)
- ZSWIM1 (zinc finger SWIM-type containing 1)
- CPEB3 (cytoplasmic polyadenylation element binding protein 3)
- PDLIM2 (PDZ and LIM domain 2)
- KRT13 (keratin 13)
- DNAJA4 (DnaJ heat shock protein family (Hsp40) member A4)
- ZNF747 (zinc finger protein 747)
- RFXAP (regulatory factor X associated protein)
- SLC8B1 (solute carrier family 8 member B1)
- STK16 (serine/threonine kinase 16)
- PDPR (pyruvate dehydrogenase phosphatase regulatory subunit)
- ITIH2 (inter-alpha-trypsin inhibitor heavy chain 2)
- KCNS1 (potassium voltage-gated channel modifier subfamily S member 1)
- RELB (RELB proto-oncogene, NF-kB subunit)
- LMTK2 (lemur tail kinase 2)
- GRIP2 (glutamate receptor interacting protein 2)
- SLN (sarcolipin)
- DNAL4 (dynein axonemal light chain 4)
- HP1BP3 (heterochromatin protein 1 binding protein 3)
- SHPK (sedoheptulokinase)
- FRMD1 (FERM domain containing 1)
- SLC26A6 (solute carrier family 26 member 6)
- NACA2 (nascent polypeptide associated complex subunit alpha 2)
- CYP4F11 (cytochrome P450 family 4 subfamily F member 11)
- TBC1D19 (TBC1 domain family member 19)
- SBNO2 (strawberry notch homolog 2)
- CDK3 (cyclin dependent kinase 3)
- CD74 (CD74 molecule)
- SPACA9 (sperm acrosome associated 9)
- KHDRBS3 (KH RNA binding domain containing, signal transduction associated 3)
- HIVEP3 (HIVEP zinc finger 3)
- RPL13P5 (ribosomal protein L13 pseudogene 5)
- CLCF1 (cardiotrophin like cytokine factor 1)
- FAM186A (family with sequence similarity 186 member A)
- CLCA1 (chloride channel accessory 1)
- TENT5C (terminal nucleotidyltransferase 5C)
- TRABD (TraB domain containing)
- LIN7B (lin-7 cell polarity scaffold B)
- SYNE3 (spectrin repeat containing nuclear envelope family member 3)
- AKR1B10 (aldo-keto reductase family 1 member B10)
- LEFTY2 (left-right determination factor 2)
- SNTA1 (syntrophin alpha 1)
- APLP1 (amyloid beta precursor like protein 1)
- SEMA7A (semaphorin 7A (JohnMiltonHagen blood group))
- BATF (basic leucine zipper ATF-like transcription factor)
- SGK2 (serum/glucocorticoid regulated kinase 2)
- SIPA1 (signal-induced proliferation-associated 1)
- SERPINI1 (serpin family I member 1)
- AMH (anti-Mullerian hormone)
- CHST1 (carbohydrate sulfotransferase 1)
- LIG3 (DNA ligase 3)
- KLHL25 (kelch like family member 25)
- C8ORF60

Gene list: boldine-4122
